Gene set: Fusidic acid_A549
Species: Homo sapiens
Database: Harmonizome dataset Tahoe Therapeutics Tahoe 100M Perturbation Atlas
Description: Fusidic acid perturbation in A549 cell line (Tahoe Therapeutics)
Set type: drug perturbation
Association: gene-drug perturbation associations by differential expression of gene following drug perturbation
Measurement: gene expression by RNA-seq

Increased expression (100):
CRIM1 ARHGAP26 SMAD3 TBC1D8 SRGAP1 EPAS1 AKAP12 FNDC3B SLC38A2 KYNU PHLDB2 HIVEP2 NRIP1 EXT1 HNRNPA2B1 ABL2 BMP6 PLOD2 VMP1 CEMIP ITGB1 ELL2 PABPC1 FAM107B LDHA
RND3 ANXA2 ATP2B1 NAP1L1 CMIP WWOX HSP90AB1 ASPH ITGA2 DOCK4 SERPINE1 MYH9 AKAP13 SMURF2 YWHAZ STAT1 HNRNPH1 NPM1 RPL41 ACSL3 DDX5 BASP1 PALM2AKAP2 SPAG9 KANK1
CAPRIN2 SPTBN1 AHR SMYD3 DUSP16 DCBLD2 PKM EIF2AK2 CORO1C ENO1 ALCAM ABTB2 DST RUNX1 BPTF HSPA8 FNDC3A MCL1 TUT7 PRKDC ECT2 MCTP1 USP9X RFFL EEF2
RNF145 ACTN4 ZC3HAV1 DSCAM HSP90AA1 RBPMS HECTD1 FAT1 FUS APP TM4SF1 CD44 PRKCE EIF4A2 CEP95 MPRIP SLC4A7 PRELID2 TNIP1 AP2B1 HNRNPA1 YWHAG PPFIBP1 DYNC1H1 DOCK5

Decreased expression (100):
IGFBP3, NDRG1, IGFBP4, PDE4D, CA12, EHBP1, LAMA5, TNS3, RIN2, PAPPA, ZCCHC7, TMSB10, EFNA5, PTPRM, FTH1, LIMCH1, MAP1B, AUTS2, GRB10, ABTB3, LTBP4, RAD51B, USP3, ANKRD11, RAI14,
ANXA4, ZBTB20, GOLGA4, KCNMA1, WASF2, ZMYND8, PACS1, PARD3, SLC35F3, FA2H, IARS1, HMGA1, ZFP36L1, ZFHX3, RGS17, PRKCA, IGFBP1, CD55, MT1X, GAPDH, CSGALNACT1, TBC1D5, ABCA1, PBX1, FLNB,
ASH1L, PTBP3, AKT3, SLC25A51, ATP1B1, MT2A, DHRSX, SEMA4B, DENND1A, FAM13A, PTK2, IGSF11, S100A6, BIRC6, LAMB3, RPS19, TPM4, ACTG1, HIP1, DAPK1, CYP24A1, SETD5, EGFR, NTRK3, AKR1C2,
ABCC3, PFN1, RAB27B, SBF2, ARID4B, SMG6, ERO1A, PTMA, VCL, GOLGB1, PCED1B, CLMP, DENND4A, RAB6A, P4HA1, CP, UBE2D2, TNKS, HELZ, CDH4, COL7A1, IRAK2, SHANK2, TPM1, RRBP1
